CPC006 VCAP 6H-imd 0354-10.0
Homo sapiens, Enrichr library LINCS L1000 Chem Pert

Set type: genes differentially expressed after treatment with a drug or compound
Resource: https://clue.io/

Up-regulated or higher (75):
- ERLIN1 (ER lipid raft associated 1)
- EDEM2 (ER degradation enhancing alpha-mannosidase like protein 2)
- ARHGAP35 (Rho GTPase activating protein 35)
- SLC27A3 (solute carrier family 27 member 3)
- HOMER2 (homer scaffold protein 2)
- TAOK2 (TAO kinase 2)
- CAPN10 (calpain 10)
- ABCD3 (ATP binding cassette subfamily D member 3)
- C1QL1 (complement C1q like 1)
- DNAH9 (dynein axonemal heavy chain 9)
- SYK (spleen associated tyrosine kinase)
- CUL9 (cullin 9)
- AURKA (aurora kinase A)
- SMYD3 (SET and MYND domain containing 3)
- CCDC59 (coiled-coil domain containing 59)
- ASRGL1 (asparaginase and isoaspartyl peptidase 1)
- RRP8 (ribosomal RNA processing 8)
- UBE2C (ubiquitin conjugating enzyme E2 C)
- FBXL12 (F-box and leucine rich repeat protein 12)
- SNCA (synuclein alpha)
- NPHP4 (nephrocystin 4)
- DUT (deoxyuridine triphosphatase)
- ATP2B1 (ATPase plasma membrane Ca2+ transporting 1)
- DAPK1 (death associated protein kinase 1)
- C2CD5 (C2 calcium dependent domain containing 5)
- CA14 (carbonic anhydrase 14)
- NFIB (nuclear factor I B)
- ADH5 (alcohol dehydrogenase 5 (class III), chi polypeptide)
- JUN (Jun proto-oncogene, AP-1 transcription factor subunit)
- BCAP29 (B cell receptor associated protein 29)
- DCAF10 (DDB1 and CUL4 associated factor 10)
- MAP7D1 (MAP7 domain containing 1)
- ANP32A (acidic nuclear phosphoprotein 32 family member A)
- CTF1 (cardiotrophin 1)
- C11orf71 (chromosome 11 open reading frame 71)
- H4C3 (H4 clustered histone 3)
- CLCN7 (Cl-/H+ antiporter 7)
- XK (X-linked Kx blood group antigen, Kell and VPS13A binding protein)
- COL8A2 (collagen type VIII alpha 2 chain)
- B9D2 (B9 domain containing 2)
- NTRK2 (neurotrophic receptor tyrosine kinase 2)
- DYNC2LI1 (dynein cytoplasmic 2 light intermediate chain 1)
- PPARG (peroxisome proliferator activated receptor gamma)
- NAXD (NAD(P)HX dehydratase)
- ARHGEF16 (Rho guanine nucleotide exchange factor 16)
- ADAM10 (ADAM metallopeptidase domain 10)
- APOE (apolipoprotein E)
- ARHGAP28 (Rho GTPase activating protein 28)
- MELK (maternal embryonic leucine zipper kinase)
- CD55 (CD55 molecule (Cromer blood group))
- BCL2L14 (BCL2 like 14)
- NOTCH1 (notch receptor 1)
- DBH (dopamine beta-hydroxylase)
- EPOR (erythropoietin receptor)
- HEMK1 (HemK methyltransferase 1, mitochondrial release factors N(5)-glutamine)
- ADRA2A (adrenoceptor alpha 2A)
- CPNE3 (copine 3)
- ACTB (actin beta)
- GJB3 (gap junction protein beta 3)
- ALDH7A1 (aldehyde dehydrogenase 7 family member A1)
- MAIP1 (matrix AAA peptidase interacting protein 1)
- DYRK1B (dual specificity tyrosine phosphorylation regulated kinase 1B)
- COL1A1 (collagen type I alpha 1 chain)
- CD53 (CD53 molecule)
- AMT (aminomethyltransferase)
- CD40 (CD40 molecule)
- AP2S1 (adaptor related protein complex 2 subunit sigma 1)
- BTBD2 (BTB domain containing 2)
- CA12 (carbonic anhydrase 12)
- CHRDL1 (chordin like 1)
- EP400 (E1A binding protein p400)
- CBFA2T2 (CBFA2/RUNX1 partner transcriptional co-repressor 2)
- TRIM13 (tripartite motif containing 13)
- CDHR1 (cadherin related family member 1)
- RBM15B (RNA binding motif protein 15B)

Down-regulated or lower (47):
ACOT7, ACOX1, AGER, AHNAK, ANO10, ANXA2P3, APOBEC1, APOE, ARL1, ARMH3, ARNT, ATP2C1, ATXN2L, BCL7A, CBX8, CCP110, CHMP6, CHTOP, COPB2, COX5B, CREBL2, CTSD, CUL3, DCTN1, DISC1,
DOC2B, DPP6, EED, FKBP1A, FZR1, GNL3L, HNRNPH2, HOXD10, HS3ST1, IFT122, KCNK7, LAMA3, LINC00652, LMX1B, LPGAT1, NPC1, NRAS, PDE4DIP, RFX5, SESN1, SMNDC1, TIMM9
